Organism: Homo sapiens
Source: Harmonizome dataset Tahoe Therapeutics Tahoe 100M Perturbation Atlas
Set type: drug perturbation
Association: gene-drug perturbation associations by differential expression of gene following drug perturbation
Measurement: gene expression by RNA-seq

Increased expression (100):
- MDM2 (MDM2 proto-oncogene)
- NHSL1 (NHS like 1)
- PCBP2 (poly(rC) binding protein 2)
- CCNL1 (cyclin L1)
- RRM2 (ribonucleotide reductase regulatory subunit M2)
- TPM3 (tropomyosin 3)
- HELLS (helicase, lymphoid specific)
- ASPH (aspartate beta-hydroxylase)
- HIVEP2 (HIVEP zinc finger 2)
- NDUFV2 (NADH:ubiquinone oxidoreductase core subunit V2)
- MYL6 (myosin light chain 6)
- PDE4D (phosphodiesterase 4D)
- NECTIN3 (nectin cell adhesion molecule 3)
- EEF1A1 (eukaryotic translation elongation factor 1 alpha 1)
- DIAPH3 (diaphanous related formin 3)
- RTN4 (reticulon 4)
- TAF15 (TATA-box binding protein associated factor 15)
- KDM6A (lysine demethylase 6A)
- POLA1 (DNA polymerase alpha 1, catalytic subunit)
- IMMP2L (inner mitochondrial membrane peptidase subunit 2)
- CDH12 (cadherin 12)
- PUM2 (pumilio RNA binding family member 2)
- SYNE2 (spectrin repeat containing nuclear envelope protein 2)
- MEMO1 (mediator of cell motility 1)
- AGAP1 (ArfGAP with GTPase domain, ankyrin repeat and PH domain 1)
- HNRNPA1 (heterogeneous nuclear ribonucleoprotein A1)
- YAP1 (Yes1 associated transcriptional regulator)
- SDK1 (sidekick cell adhesion molecule 1)
- PPM1D (protein phosphatase, Mg2+/Mn2+ dependent 1D)
- ERC1 (ELKS/RAB6-interacting/CAST family member 1)
- PHC3 (polyhomeotic homolog 3)
- WDR43 (WD repeat domain 43)
- DDB2 (damage specific DNA binding protein 2)
- LRPPRC (leucine rich pentatricopeptide repeat containing)
- NCAPG2 (non-SMC condensin II complex subunit G2)
- RAB7A (RAB7A, member RAS oncogene family)
- HSPA4 (heat shock protein family A (Hsp70) member 4)
- CLDND1 (claudin domain containing 1)
- GPHN (gephyrin)
- MYH9 (myosin heavy chain 9)
- UBA6 (ubiquitin like modifier activating enzyme 6)
- ADAM17 (ADAM metallopeptidase domain 17)
- INTS6 (integrator complex subunit 6)
- GASK1B (golgi associated kinase 1B)
- RPS12 (ribosomal protein S12)
- DENND5A (DENN domain containing 5A)
- TFG (trafficking from ER to golgi regulator)
- KPNA4 (karyopherin subunit alpha 4)
- APLP2 (amyloid beta precursor like protein 2)
- FNDC3B (fibronectin type III domain containing 3B)
- ARRDC3 (arrestin domain containing 3)
- JMJD1C (jumonji domain containing 1C)
- RCOR1 (REST corepressor 1)
- VCL (vinculin)
- GSK3B (glycogen synthase kinase 3 beta)
- NUP58 (nucleoporin 58)
- RBM33 (RNA binding motif protein 33)
- LPP (LIM domain containing preferred translocation partner in lipoma)
- PCDH9 (protocadherin 9)
- ANKS1B (ankyrin repeat and sterile alpha motif domain containing 1B)
- UHMK1 (U2AF homology motif kinase 1)
- P4HB (prolyl 4-hydroxylase subunit beta)
- NBAS (NBAS subunit of NRZ tethering complex)
- ACTG1 (actin gamma 1)
- CEP95 (centrosomal protein 95)
- RPL37A (ribosomal protein L37a)
- RAD51B (RAD51 paralog B)
- NEGR1 (neuronal growth regulator 1)
- PCM1 (pericentriolar material 1)
- ETNK1 (ethanolamine kinase 1)
- CAND1 (cullin associated and neddylation dissociated 1)
- ATP13A3 (ATPase 13A3)
- E2F7 (E2F transcription factor 7)
- MCL1 (MCL1 apoptosis regulator, BCL2 family member)
- CAMK4 (calcium/calmodulin dependent protein kinase IV)
- CPOX (coproporphyrinogen oxidase)
- MSH6 (mutS homolog 6)
- ASCC3 (activating signal cointegrator 1 complex subunit 3)
- MEF2A (myocyte enhancer factor 2A)
- WWTR1 (WW domain containing transcription regulator 1)
- NPC1 (NPC intracellular cholesterol transporter 1)
- ALMS1 (ALMS1 centrosome and basal body associated protein)
- RPL3 (ribosomal protein L3)
- MYO19 (myosin XIX)
- DIP2B (DIP2 acetate--CoA ligase B (putative))
- EIF4B (eukaryotic translation initiation factor 4B)
- HHAT (hedgehog acyltransferase)
- LRMDA (leucine rich melanocyte differentiation associated)
- POTEF (POTE ankyrin domain family member F)
- RNF13 (ring finger protein 13)
- KCNQ5 (potassium voltage-gated channel subfamily Q member 5)
- MTR (5-methyltetrahydrofolate-homocysteine methyltransferase)
- RALGAPB (Ral GTPase activating protein non-catalytic subunit beta)
- KCMF1 (potassium channel modulatory factor 1)
- REV3L (REV3 like, DNA directed polymerase zeta catalytic subunit)
- ANKUB1 (ankyrin repeat and ubiquitin domain containing 1)
- WDHD1 (WD repeat and HMG-box DNA binding protein 1)
- BABAM2 (BRISC and BRCA1 A complex member 2)
- FAM111B (FAM111 trypsin like peptidase B)
- MSH2 (mutS homolog 2)

Decreased expression (100):
VIM SEMA3A NLGN1 GAPDH AREG TMSB10 HSP90AA1 CUBN MYL12B PCDH7 SLC2A3 SCD ALDH1A1 SLC38A2 ANXA1 ARL6IP1 H1-0 CCND1 ZBTB20 BIRC3 ERRFI1 TOP2A CALM2 HSPA5 AHNAK
CELF2 RPLP1 EDN1 TEAD1 TPI1 FTL YBX3 SLC38A1 NAP1L1 HNRNPA2B1 DLC1 CLDN1 KLF6 NUCKS1 KIF5B CNRIP1 HSPB1 HNRNPU CENPF HSPD1 EIF1 RPL8 RACK1 NIPBL PFN1
RPS24 CDK6 MYL12A SF3B2 SERPINB2 SLC7A11 TAF1D NFAT5 PTGES3 CENPE PRRC2C NR5A2 GARS1 TUBB CXADR SNCA NPR2 RPL12 ATP11A MKI67 CCDC88A CAVIN1 RSL1D1 GJA1 SEC62
LOC112694756 GCG AP2B1 RPS19 TPT1 CRIM1 MPG MMP12 RPL36 PEG10 DKK1 RAD21 HSP90B1 RPL32 CBX3 RPLP0 OSBPL8 RPLP2 TMEM123 LMO7 KPNB1 PGK1 IFIH1 CCNI NME2

Gene list: Cytarabine (hydrochloride)_A-427
Cytarabine (hydrochloride) perturbation in A-427 cell line (Tahoe Therapeutics)
